Gene set: GSE166317_2_v_0_j147_mouse
Species: Mus musculus (genes given as human orthologs)
Database: Harmonizome dataset RummaGEO Drug Perturbation Signatures
Description: 9month liver strain samp8 control age 9 month mice vs 13monthj147 liver strain samp8 drugj147 age 13 month mice (RummaGEO, )
Study: GSE166317
Link: https://rummageo.com/term-search?q=GSE166317
Set type: drug perturbation
Association: gene-drug perturbation associations by differential expression of gene following drug perturbation
Measurement: gene expression by RNA-seq

Increased expression (170):
ADGRV1 ADRB3 AK2 AK4 ALAS1 ANGPT1 ANPEP ANXA11 APP ARHGAP21 AZIN1 AZIN2 BAZ1B BFAR BHLHE40 C11orf24 CCDC190 CCDC57 CCN1 CCRL2 CHD1L CHD3 CIART CIPC CLMN
CMIP CNOT12 CNOT8 COBLL1 COQ10B CPSF4L CPT1A CRACR2B CRYBG2 DCLRE1A DDX5 DGKD DIAPH2 DIPK2A DSC2 DYNC2I2 EEIG1 ETNK2 EVC FAM120B FAM76A FN1 FNIP1 FNIP2 GDA
GHRL GNE GTSE1 GYS2 HAT1 HERPUD1 HHIPL1 HLF HOMER2 HS6ST1 IGFBP4 INSL3 IVNS1ABP KCNAB2 KLF13 KLHDC7A LDLRAD4 LECT2 LGALS4 LHX4 LIPG LMO7 LRP4 MACO1 MARCHF5
MARVELD1 MASP2 MC3R METTL24 MIA2 MKNK2 MNS1 MTSS1 MYLK N4BP2L1 NAA60 NAMPT NCAPD3 NCEH1 NGEF NHLRC2 NLN NMRK1 NPC1 NR1D2 NR1I3 NR4A3 NRG4 NUCLEOLIN NXPE2
OR52H1 OSBPL3 PALMD PER1 PER2 PER3 PIK3CB PITPNC1 PODN POR PPARA PROX1 RAB43 RAD54B RERE REV1 RGS16 RHBDD2 RHOBTB1 RNF19B RNF4 RORC SHANK3 SLC16A12 SLC16A7
SLC1A2 SLC20A1 SLC23A2 SLC25A32 SLC25A47 SLC26A1 SLC2A2 SLC39A14 SLC50A1 SORD SPTBN2 SRBD1 SRRM2 ST3GAL5 STAP1 STIM2 STK35 STMP1 TAFA5 TCF19 TEF THEMIS TLE3 TMEM131L TMEM184B
TMEM198 TOR1A TOR1B TPR TUT4 TXNIP UBE2E2 UBR2 UPP2 USH2A USP2 UVRAG WDR36 WEE1 WIPF3 WWP1 WWTR1 ZCCHC24 ZEB1 ZNF385B

Decreased expression (319):
AASDHPPT, ABCB11, ABTB2, ACMSD, ADCK5, ADO, AGPAT2, AJUBA, ALKBH7, ALS2CL, AMIGO1, AMPD2, ANP32A, AP2A2, API5, AQP8, ARHGAP24, ARHGEF19, ARHGEF5, AS3MT, ASAP2, ASB13, ASH2L, ASS1, ATAT1,
ATP2A2, AVPR1A, B3GAT3, BACC1, BAG2, BAIAP2, BMAL1, BOD1, C17orf78, C1orf115, C6orf132, C6orf47, CA14, CABLES1, CAMK1D, CAPN15, CAPRIN1, CBS, CBX1, CCDC71, CCNQ, CDC37L1, CDCP1, CELSR1, CGN,
CHIC1, CHKA, CHMP7, CIMAP1B, CLDN1, CLOCK, CLPX, CLUH, CMTM6, CNBP, COMMD7, COQ8A, CRIP2, CTH, CTSL, CUL1, DAPK1, DCAF7, DDC, DEF8, DENND2B, DHRS11, DIAPH1, DNAJB2, DNMT3B,
DPP9, DSTN, DTX4, DYNLL2, EFNB1, EIF3D, ELP2, EML3, EPS8L2, ERGIC1, ETHE1, FAM131C, FAM13B, FAM53B, FBXO25, FHIP1A, FIZ1, FPGS, FSAF1, FXYD1, FXYD4, FZR1, GALE, GALNT2, GALT,
GATD1, GFER, GFOD2, GLDC, GLI4, GLS2, GM2A, GNPAT, GNPDA1, GOLPH3, GOT1, GPATCH11, GRAMD4, GTF2E1, GTF2F1, H6PD, HACL1, HDHD5, HEBP1, HELZ2, HNF1A, HNF4A, HSPA4, HSPA5, HTRA4,
HYOU1, INSIG2, IRF6, ITGA5, ITPK1, JPT2, KCTD15, KEAP1, KLC2, KPNB1, KYNU, LAD1, LAMTOR2, LAP3, LASP1, LEO1, LGALS9, LGALSL, LLGL2, LRFN3, LRRC41, MAD2L1BP, MAD2L2, MAL2, MAP7,
MAPK15, MARCHF9, MCU, MDH1, MDP1, MICAL2, MIF4GD, MMAB, MOCOS, MPZL1, MRAP, MREG, MRPL38, MRPS11, MYH7B, MYO1B, NCKAP5, NDRG1, NDUFV3, NECTIN2, NEDD4L, NET1, NOP10, NPAS2, NPRL2,
NR2F6, NT5M, NUBP2, NUDT5, OPA3, ORMDL3, P3H1, PARD6B, PAXX, PCBP1, PDCD4, PDCL3, PDE9A, PDLIM1, PDSS2, PECR, PGAM1, PHB1, PI4K2A, PID1, PLIN5, PLLP, PLRG1, PMF1, PNKD,
PNKP, PNP, PNRC2, PORCN, PPA1, PPA2, PPP1CA, PPP1R3C, PPP2CA, PRDX5, PSMB3, PSMD11, PSMD5, PSMD7, PTPA, PTPN9, PYGL, QDPR, RAB11FIP4, RAB36, RABGEF1, RAPSN, RDH10, RFXANK, RIDA,
RMND5B, RMP24, RNF10, RPL7L1, RPS6KL1, RPUSD4, RTN4RL1, S100A10, SAMD8, SARAF, SCO2, SDC1, SDS, SDSL, SEC14L2, SEC23B, SEPTIN9, SFRP2, SGPL1, SHFL, SIGMAR1, SLC13A2, SLC16A1, SLC17A4, SLC25A15,
SLC26A6, SLC29A1, SLC30A10, SLC43A1, SLC44A1, SLC45A3, SLCO2A1, SLX9, SMAD3, SMIM13, SOCS2, SPATA6L, SPCS2, SPHK2, SPOP, SPSB3, SQOR, SQSTM1, SREK1IP1, SRSF1, ST3GAL1, ST6GALNAC6, STEAP3, STIP1, STK40,
STOML2, SUMO3, SYNE1, SYT4, SYVN1, SZT2, TARS1, TBCC, TFCP2L1, TFG, TJP2, TJP3, TMEM177, TMEM276, TMPRSS2, TPI1, TRABD, TRAF3IP2, TRIAP1, TRIM2, TRIP10, TRPC4AP, TSPAN9, TUBB2A, TYMP,
U2AF1, UBE2U, UBE2Z, UBFD1, UBXN4, UCK1, UNKL, USP6NL, USP7, VEGFB, VMA22, WDTC1, WRNIP1, YKT6, YPEL2, ZFPM1, ZFYVE21, ZNF574, ZNF706
